Organism: Homo sapiens
Source: Enrichr library HDSigDB Human 2021
Set type: gene signatures collected for Huntington's disease research
Resource: https://www.hdinhd.org/

Genes (30):
ARHGAP5, ARPP21, ATP2B1, BANK1, C1QA, CST3, CTSS, CX3CR1, EPB41L2, GPR34, HEXB, KLF12, LGMN, LRMDA, NAV2, NUMB, P2RY12, PCP4, PDE10A, PENK, PHACTR1, PLCL2, PLP1, PPP3CA, SCN4B,
SELPLG, SLC1A3, SPAG5, SPARC, SPOCK3

Gene set: Genes Down-Regulated In Microglial Cells Of R6/2 Vs WT PMID32681824
Study: PMID:32681824
